Organism: Homo sapiens
Source: Enrichr library LINCS L1000 Chem Pert
Set type: genes differentially expressed after treatment with a drug or compound
Resource: https://clue.io/

Up-regulated or higher (50):
BLVRB, CLIC5, LAMB2, MFAP5, PSMF1, SPAG4, LPL, CAP2, CTSH, TARBP1, RTL8C, ATP2B4, FTH1, MSMO1, EFEMP1, FABP4, MOSPD1, LDLR, CHI3L1, ARID5B, CREB1, ATP1B1, IGHM, NXN, CHST15,
COL11A1, RARRES2, NRIP1, SLC7A11, SELENBP1, TNNC1, CNN3, TSPAN7, TPST2, ALDH3A2, ASNS, IGFBP2, RGCC, SLC25A4, CYP51A1, CYP4B1, SLC4A1, FGG, IGKV1-5, IGL, H2AC6, DDAH2, GDPD5, PCK1, GADD45B

Down-regulated or lower (60):
- CDC6 (cell division cycle 6)
- LDHB (lactate dehydrogenase B)
- PTPRN2 (protein tyrosine phosphatase receptor type N2)
- FANCI (FA complementation group I)
- PAQR4 (progestin and adipoQ receptor family member 4)
- ASF1B (anti-silencing function 1B histone chaperone)
- TRIP13 (thyroid hormone receptor interactor 13)
- DKK1 (dickkopf Wnt signaling pathway inhibitor 1)
- MCM7 (minichromosome maintenance complex component 7)
- TOP2A (DNA topoisomerase II alpha)
- PFKP (phosphofructokinase, platelet)
- CXCL1 (C-X-C motif chemokine ligand 1)
- FEN1 (flap structure-specific endonuclease 1)
- JADE2 (jade family PHD finger 2)
- TFPI (tissue factor pathway inhibitor)
- DHFR (dihydrofolate reductase)
- PGAM1 (phosphoglycerate mutase 1)
- LIG1 (DNA ligase 1)
- TYMS (thymidylate synthetase)
- CDKN2C (cyclin dependent kinase inhibitor 2C)
- TIAM1 (TIAM Rac1 associated GEF 1)
- RNASEH2A (ribonuclease H2 subunit A)
- SPRY2 (sprouty RTK signaling antagonist 2)
- NET1 (neuroepithelial cell transforming 1)
- GLDC (glycine decarboxylase)
- DTL (denticleless E3 ubiquitin protein ligase adapter)
- RFC4 (replication factor C subunit 4)
- GNG11 (G protein subunit gamma 11)
- TNC (tenascin C)
- HSPA8 (heat shock protein family A (Hsp70) member 8)
- TFPI2 (tissue factor pathway inhibitor 2)
- PCSK1 (proprotein convertase subtilisin/kexin type 1)
- PCLAF (PCNA clamp associated factor)
- CDC25A (cell division cycle 25A)
- WNT5A (Wnt family member 5A)
- FABP7 (fatty acid binding protein 7)
- ZWINT (ZW10 interacting kinetochore protein)
- PCNA (proliferating cell nuclear antigen)
- TCN1 (transcobalamin 1)
- MCM3 (minichromosome maintenance complex component 3)
- RHOBTB3 (Rho related BTB domain containing 3)
- FOXM1 (forkhead box M1)
- GINS2 (GINS complex subunit 2)
- BRCA1 (BRCA1 DNA repair associated)
- ENPP2 (ectonucleotide pyrophosphatase/phosphodiesterase 2)
- DUSP6 (dual specificity phosphatase 6)
- ENO1 (enolase 1)
- FOSL1 (FOS like 1, AP-1 transcription factor subunit)
- MAP7 (microtubule associated protein 7)
- ADGRG6 (adhesion G protein-coupled receptor G6)
- ATF5 (activating transcription factor 5)
- MCM5 (minichromosome maintenance complex component 5)
- CCND1 (cyclin D1)
- UBE2C (ubiquitin conjugating enzyme E2 C)
- YWHAE (tyrosine 3-monooxygenase/tryptophan 5-monooxygenase activation protein epsilon)
- STC1 (stanniocalcin 1)
- CHGB (chromogranin B)
- ETV1 (ETS variant transcription factor 1)
- MELK (maternal embryonic leucine zipper kinase)
- CCNE2 (cyclin E2)

Gene list: LJP006 HS578T 24H-AS-605240-0.37
